# Knocking Ezh2 Tamr Mcf7L GSE92316 1

Organism: Homo sapiens
Source: Enrichr library RNAseq Automatic GEO Signatures Human
Set type: genes differentially expressed between conditions of a GEO RNA-seq study

Up-regulated or higher (250):
PRSS12, SP100, PRCP, MAPK10, PIWIL4, RSPH4A, SEMA3E, TMEM150C, CFB, KRT4, ACKR3, PEX11B, S100A16, BCL6, ZNFX1, PCDHGA5, HSPB1P1, CRY2, CITED4, CETN2, PSCA, H2BC5, HDAC5, VWDE, ARMCX7P,
PTPRD, SLCO4C1, PBXIP1, SGSM1, IL18, SLC35C1, CA2, PCDHGA10, AMTN, GRAMD1C, UGT2B15, RARG, SPP2, DTX3L, SLC52A3, EFNA1, C6orf132, OLFML3, FAT4, CACNG4, ALDH3A1, BTG2, MAML2, SCIN, PAM,
CTD-2410N18.5, HLA-DRB5, CRYM, AL513122.2, GRB14, SCGB2A1, CTNND2, PCDHGB2, RP11-98J23.2, SELENOP, IFIH1, SLC16A8, EPHA6, RP11-146B14.1, CEP126, OPTN, TNNC1, DDX60, PPL, C9orf152, OS9, FLRT3, ATP10D, SDK1, GNS,
CCDC90B, CLDN4, ACER2, AC006538.4, PPFIBP2, GMPR, MAP2, BTBD8, SYTL2, ABLIM3, ADH7, PCLO, CLIC3, LDAF1, IFI27, MTUS1, MEF2D, PPM1H, SOX9, CDH18, SLAIN1, UPK2, SAMD9, PSAP, NBEA,
KLF5, LYZ, H2BC21, PKHD1L1, CAV2, HEXA, TNFRSF19, IFT70A, EIF4E2, ZNF804A, HLA-B, MID1, CPQ, PTPRR, DYRK1B, SLC2A12, MYORG, TWSG1, OSR2, FOXP2, CACNG6, ATP13A4, BST2, SLC35D2, RSPH1,
TSC22D3, SHROOM4, TRIM29, CYP4F12, A4GALT, UGT2B11, PLEKHB1, PARP14, DHRS3, HERC6, S100P, RIGI, IFI44L, FAM47E, ARPC3, NAALADL2, NIPAL3, TGFA, NEU1, BCAS1, PID1, EPHA3, PTPRN2, SUMF1, PRR15L,
SHLD2P3, MUC20, NEGR1, IQCN, RP11-20I23.3, EFEMP1, FUT4, SMIM5, COL4A5, DNAI7, CYP4B1, BBS12, DNAI4, BBOX1, LAMB3, CNTNAP2, FAM149A, OAS2, MIPEP, SLC12A2, CAPS, H4C15, BAG1, EIF3FP1, RPL9P7,
BCL2L1, CALCOCO1, PPT1, POU2F3, UPK3BL1, H2AC6, ERAP1, CREB3L1, PLCD3, MVP, APOD, TP53INP1, PLPP2, DMRTC1, CRISPLD1, TACSTD2, POC1B-GALNT4, MYOF, PGCKA1, IFITM3, FGFR2, COX7C, IFIT1, RALBP1, SGCG,
RNF144B, TULP3, GLMP, C1QTNF9B, IFIT3, TMEM265, GSN, ELF3, SPDYE11, TSPAN1, MLLT3, SYTL4, ZNF185, CAPN9, TYRP1, SYBU, UPK3B, OSBPL9, STS, MB, MISP, TRIM21, PARP10, BTN3A2, EFNA5,
COL20A1, GPM6A, LINGO4, EFNB2, PLA2G10, ZNF687, SPDYE9, SDC4, H4C8, AC026348.1, TSPAN18, KDM3A, IFI44, ENOX1, OASL, FAM234B, CFAP206, ZFYVE1, TMEM139, HLA-C, PCDHGA2, RP11-809N15.3, PRR29, RP3-382I10.7, TMPRSS4

Down-regulated or lower (250):
ABCC3, AC002985.3, AC007318.5, AC010547.9, AC016739.2, ACAA2, ADAM12, ADAM28, ADGRA2, AGAP14P, AJAP1, AKR1B10, ALDH1A3, AMD1, AMIGO2, ANO10, ANP32E, ARHGAP11A, ARID5A, ASPH, ASPNAT, ASRGL1, ATAD5, ATP8A2, ATP8B4,
AURKB, BCAR3, BEGAIN, BEND3, BFSP1, BMP6, BOC, BPIFB2, BRIX1, C2orf69, CA8, CALML4, CCDC68, CCDC7, CCDC88C, CCNA1, CCNP, CENPE, CENPH, CFAP73, CGA, CH17-431G21.1, CHRFAM7A, CISH, CIT,
CKS1B, CNOT9, COL13A1, CREB5, CSGALNACT1, CTA-246H3.11, CTAGE9, CTC-435M10.3, CTD-2287O16.1, CTNNAL1, CTPS1, CYCS, DCLK1, DDIAS, DIO3, DLAT, DMRTA1, DNAJC19P9, DNMT1, DUSP5, EFHD1, EID1, EIF4EP2, EN2, ENTR1,
EPAS1, EPHB2, ETV5, EZH2, F2R, F3, FCAR, FERMT2, FJX1, FLVCR2, FOXI3, FRMD6, FZD8, GCSHP5, GLE1, GLIPR2, GLO1, GRAMD2A, GYG1, GYG1P1, H2AC20, HAPLN3, HEY1, HIPK3, HMGA2,
HMGB1P10, HMGB1P5, HNMT, HNRNPAB, HS3ST1, ICOSLG, IER3, IL15RA, IL6R, IRX2, ISM1, ITGB5, ITGB6, ITIH2, KIF15, KIF2C, KNL1, LDHA, LDHAP4, LDHAP5, LDHAP7, LDLRAD4, LILRA5, LIMCH1, LIMD1,
LIN9, LMNB2, LRP8, LY6K, LYSMD2, MAD2L1, MAP3K5, MAP7, MCTP1, MEMO1, MFSD2A, MGLL, MGP, MPP1, MSI2, MT-ND4, MT-ND4L, MT-ND5, MT2A, MTCL2, MUCL1, MYLK2, NACC2, NCAPG, NCAPH,
NDC80, NDE1, NDUFAF4, NEK4, NEMP1, NETO2, NFAM1, NME1-NME2, NOCT, NOP2, NT5DC2, NUF2, PAPSS2, PAXBP1, PBDC1, PCGF6, PDE3B, PDSS1, PITPNM2, PLEKHA4, PLK4, PLOD2, PMEPA1, PNP, PON2,
PON3, PPIAP22, PPP1R14B, PSMG1, PTGFRN, PTGR1, PTP4A3, RASA3, RASGEF1A, RASGEF1C, RAVER1, REEP2, RERG, RET, RFC3, RFPL3S, RGS16, RNF183, RP1-241P17.4, RP1-4G17.5, RP11-216L13.17, RP11-22B23.1, RP11-432N13.2, SATB2, SCN1B,
SEMA4B, SEMA6D, SEPHS1, SEPTIN7, SERPINE2, SGMS1, SGO1, SH3TC1, SHC4, SKA1, SLC25A37, SLC30A7, SLC35F2, SLC45A3, SLC4A7, SLC5A10, SLC8A1, SNED1, SNRPE, SPMAP2, SPRY2, SPRY4, SRM, SSX2IP, STING1,
STK40, SYNPO, TAF7L, TESPA1, TIMP3, TMEM128, TMEM245, TMEM71, TMEM92, TMPO, TNS4, TPM2, TTC13, TTC7B, TTL, UCHL1, UPP1, VASH2, VLDLR, VPS26C, WNK2, WNT5A, ZFP36L1, ZMAT4, ZNF592

Study: GSE92316
